# Hdac Result Alteration Bodies GSE159620 1

Organism: Homo sapiens
Source: Enrichr library RNAseq Automatic GEO Signatures Human
Set type: genes differentially expressed between conditions of a GEO RNA-seq study

Up-regulated or higher (250):
WSB1, FAM149B1, PDLIM7, NPC1, EYS, HYCC1, KLHL35, FZD7, IL12RB2, RIC1, MAK, ARHGAP26, DNHD1, CNNM4, RP11-949J7.8, TPH1, B3GNT2, RBM14, ZNF160, H3-3B, TSGA10, LARP1B, SEPSECS, TMEM50B, NAIP,
MALT1, CEP68, GPATCH2L, LCT, PPP1R10, CCNYL1, MAPKBP1, SCLT1, RFX3, TENT4B, PCBP2, MAP3K12, GNAI3, CHD2, IFRD1, EGR1, KLF5, TUFT1, LUZP1, LMO4, TTN, ZNF445, ZNF264, KDM4B, NABP1,
SPTAN1, ZNF101P2, RP11-574K11.31, FBXO33, LSMEM1, HEXIM1, C6orf62, KRCC1, PKD1, FUS, CBX5, CYTH2, CALM1, GALNT10, H2AC20, PHF20L1, SLC9A1, WASHC4, SRGAP2B, TSC22D2, H2AC6, TOB2, PDPK1, CCDC17, PGM3,
TNFRSF10D, FAM222A, GPHRB, DYNLL2, ZCCHC2, DNAJB1, ADCY10P1, ARID4A, PITRM1, OGDH, AGAP5, WDR27, ZNF117, TXNDC16, CHKA, FAM53C, POLG, SPRING1, SCRG1, DOP1B, SPATA31G1, ABCC2, PDZK1, ZNF66, RP11-823P9.3,
MYH15, PABPC4, KLHL15, CPEB4, FGFR1OP2, CRY2, MKNK2, WDR47, ZNF124, HIF1AN, TNRC6B, CLK1, SKP1, RYBP, EIF4EBP2, HERC1, SMG1P7, AMACR, KRABD5, ZNF431, HNRNPC, RNF19B, MIDN, RAB21, KANSL2,
NPIPA1, TRIM66, FBXO10, OSBPL10, TUBB4B, PELI1, ZNF761, PLXNA3, FAM234A, IER5, VAMP1, FBXW7, CEL, LRCH4, GOLGB1, EFNB2, RBM4B, CCDC200, JUN, DNAJB5, KLHL28, OGA, THAP9, MRPS6, ZNF10,
ARL6IP1, ZCCHC24, RALY, ATRIP, ATG2A, CHCHD7, SPAG9, RAP2B, UBAP1L, H1-10, KCNQ5, PEX5L, SLC5A3, POLR2A, AIFM2, RSRP1, HSPA1B, ZNF773, DALRD3, PLGLB1, UBR4, ADI1, SIK2, TARS3, SIRT1,
JUND, PAG1, PRDM2, NUFIP2, STXBP5L, ZNF433, H2BC21, BTG1, LRTM3, HERPUD1, AGO3, RBM4, ZSWIM6, TPRN, ITPR1, ACOT13, DDX5, GLS, HAUS3, SAT1, G3BP1, NUP98, TOB1, PHLDA1, PIDD1,
DNAJB4, DNAJB6, CPNE1, MCL1, XPC, IRF7, RP11-159D12.5, TRA2A, SLC15A2, TBC1D20, BMS1P4, TXNIP, H1-2, ANKRD50, UBAP2, NFE2L3, RBBP6, TCF7, JUNB, DCUN1D3, ADAMTSL4, TYSND1, BRD2, RABGGTB, NXF1,
PCYOX1L, CD226, USP53, DMTF1, ARIH1, HEATR5A, WDR26, SLC33A1, TOR1AIP2, ANKHD1-EIF4EBP3, CEMIP2, ZNF493, SERPINE3, CSRNP2, CCNL1, MXD1, ZNF280C, PIWIL4, EIF1, ERP27, CIRBP, GCNA, PNPLA2, LRRC75B, AKAP8L

Down-regulated or lower (250):
ACIN1, ADNP, AEN, ALS2, AMPD2, AMPD3, ARHGAP25, ARHGEF2, ARID1A, ARID2, ARL4C, ASB1, ASXL1, B3GNT7, B4GALT5, BCL11A, BCL2, BCL7A, BEND3, BRIX1, BTN3A2, BUB1B, C16orf54, CD84, CDC25A,
CEBPE, CEBPG, CITED2, CLTCL1, CNR2, CNTRL, COA7, COLGALT2, CORO2A, CRYBG1, CSTF1, CTB-133G6.1, CTCF, CWC22, CXCR4, CYTH4, DCTN4, DEPDC1, DHX15, DICER1, DIDO1, DOK3, E2F2, ELF1, EPC1,
EPC2, EVI2B, EXOSC10, FAM135A, FAM78A, FCHO1, FNDC3B, FOXN2, FUT4, FYCO1, GAPT, GATA2, GEMIN4, GFI1, GNA15, GOLGA8N, GPR183, GPR85, GRAMD1B, GSE1, GTF2I, HPDL, HRH4, HSH2D, IFRD2,
IGHMBP2, IKBKB, IKZF1, IKZF2, IKZF3, IL16, INO80, INO80D, IRF2BP2, ITGA4, ITGA5, ITGAL, ITPKB, IWS1, JADE1, JADE2, JRK, KANK1, KANSL1, KBTBD11, KCNH2, KEAP1, KMT5B, LAIR1, LCP2,
LEO1, LMO2, LPO, LYL1, MAFK, MAP3K1, MAPK6, MCM5, MCPH1, MDM2, MGAT3, MIDEAS, MIEF1, MKS1, MOB3A, MRTFA, MSL1, MTPAP, MYB, MYC, MYO1G, NACC2, NELFCD, NFE2, NFIC,
NHLRC2, NLE1, NLRC3, NLRC5, NR2F2, NRDE2, NRROS, OTUD4, P2RY2, P2RY8, PARP8, PATZ1, PAXIP1, PDZD8, PHACTR1, PLAUR, PLD6, PLK4, POGK, POGZ, POLD3, POLR1B, PPAN, PPARGC1B, PPP1R3B,
PPRC1, PRAM1, PRDM15, PRMT3, PTBP2, PTPN6, PTPN7, PXK, QSER1, QTRT2, RAB7B, RAD51D, RASGRP2, RASSF1, RASSF2, RBM26, RBSN, RGS19, RIF1, RLIM, RNF24, RNF44, RP11-1070B7.3, RREB1, RUNX1,
RUNX2, SCAF8, SENP1, SERINC5, SETDB1, SFMBT1, SH3BP2, SHPRH, SLC11A2, SLC19A1, SLC20A1, SLC29A2, SLC38A2, SLC43A3, SLC7A11, SMARCAD1, SNX13, SPN, SPRY1, SRSF4, ST3GAL1, TCERG1, TENT5A, TET2, TET3,
TFAP4, TGFBR2, TGFBRAP1, TGIF1, THUMPD2, TLK2, TLR4, TMC8, TNFRSF1A, TNFRSF8, TOPBP1, TRIB1, TRIB3, TTI1, TWNK, UNC13D, URB2, USP31, UTP25, VILL, WASH5P, WDR35, WDR43, WEE1, WT1,
YTHDF2, ZBED1, ZBTB16, ZBTB24, ZBTB7B, ZC3H7A, ZCCHC3, ZEB2, ZFP36L2, ZFP91, ZMYND8, ZNF142, ZNF146, ZNF169, ZNF202, ZNF234, ZNF343, ZNF37A, ZNF384, ZNF484, ZNF507, ZNF689, ZNF692, ZNF8, ZNRF1

Study: GSE159620
